Organism: Mus musculus
Source: Enrichr library HDSigDB Mouse 2021
Set type: gene signatures collected for Huntington's disease research
Resource: https://www.hdinhd.org/

Genes (191):
Ablim3, Adgrf5, Adgrl2, Afdn, Aga, Ahctf1, Ahnak2, Akr1b7, Alkbh6, Ap4e1, Arhgap29, Arhgap31, Arhgap44, Arid2, Armc8, Asrgl1, Atp11c, Atp2c1, Atpaf1, Atrnl1, Bche, Btbd8, C2cd2, Calm1, Camsap1,
Cavin2, Ccdc47, Ccdc82, Ccny, Cd300lg, Cdh4, Cfap97, Chd1, Chm, Cilp, Cisd2, Cnksr1, Cpd, Cpeb2, Cpsf6, Cryzl1, Ctnna3, Ctxn3, D2hgdh, Dhdh, Diaph2, Dlc1, Ecpas, Eda2r, Eef2k,
Ehd2, Eid2, Eif1ax, Emc1, Enho, Erlec1, Fam171b, Fam78a, Fastkd3, Fbxl16, Fbxl17, Filip1l, Flnb, Gadl1, Garre1, Gbf1, Gimap8, Gnaq, Golm2, Gper1, Gpihbp1, Gspt1, Gucy1a1, Heca, Hoxc10,
Ift122, Jag1, Jam2, Jcad, Katnal2, Kcnf1, Kcnma1, Kcnq5, Kdm6b, Klhl23, Klhl41, Lars2, Lrp2bp, Lrrc39, Lrrc8c, Lrrcc1, Lrtm1, Lrtm2, Ltn1, Man1a2, Map3k20, Mast2, Mbnl1, Met, Mettl22,
Mib1, Mkln1, Mlec, Mllt3, Mmrn2, Mprip, Mpzl3, Mreg, Mroh2a, Msi2, Myo1a, Myo5a, Naa25, Nceh1, Ncs1, Nr2f2, Nrp1, Nufip2, Ociad2, Osbpl3, Osbpl6, Pard3, Pcgf3, Pdp1, Pds5b,
Pdzd2, Pkn2, Plcd4, Pld2, Podxl2, Ppfia1, Ppp3cb, Prkab2, Prkce, Prpf4, Ptprb, Rabgap1l, Rapgef5, Rasal2, Rbfox1, Rc3h2, Rfesd, Rmdn1, Rmnd5a, Rnmt, Rtn4, Sctr, Sdf4, Sec23ip, Sec24a,
Sec62, Sema3g, Sema6d, Setd5, Shisa4, Sik2, Slc30a1, Smco1, Smox, Snx13, Spire1, Sptbn1, Strbp, Suco, Sulf2, Syne1, Tardbp, Tceal7, Tdrd3, Tecpr2, Tfdp2, Tm9sf3, Tmcc3, Tpbgl, Trnp1,
Tsc22d2, Tulp4, U2surp, Uba6, Ube2n, Ube2q2, Ube2v2, Vezf1, Vps13d, Xpnpep3, Xpot, Zc3h4, Zdhhc18, Zdhhc3, Zswim6, Zyg11b

Gene set: Expression In Quadriceps Muscle Of HSALR 41 Myotonic Dystrophy Mice (MOE430B Array) GSE14691
Study: GSE14691
